Organism: Homo sapiens
Source: Enrichr library LINCS L1000 Chem Pert
Set type: genes differentially expressed after treatment with a drug or compound
Resource: https://clue.io/

Up-regulated or higher (143):
- ZNF91 (zinc finger protein 91)
- ZP2 (zona pellucida glycoprotein 2)
- C11orf71 (chromosome 11 open reading frame 71)
- CDKN1C (cyclin dependent kinase inhibitor 1C)
- TRIM13 (tripartite motif containing 13)
- CNOT6 (CCR4-NOT transcription complex subunit 6)
- HAUS5 (HAUS augmin like complex subunit 5)
- SLC5A6 (solute carrier family 5 member 6)
- HNRNPDL (heterogeneous nuclear ribonucleoprotein D like)
- PPIL2 (peptidylprolyl isomerase like 2)
- PTPRF (protein tyrosine phosphatase receptor type F)
- HCG4B (HLA complex group 4B)
- ZC3H7B (zinc finger CCCH-type containing 7B)
- CACNG4 (calcium voltage-gated channel auxiliary subunit gamma 4)
- ZNHIT2 (zinc finger HIT-type containing 2)
- CASP6 (caspase 6)
- CA14 (carbonic anhydrase 14)
- ATXN1 (ataxin 1)
- ATP1A1 (ATPase Na+/K+ transporting subunit alpha 1)
- CDH7 (cadherin 7)
- SPR (sepiapterin reductase)
- EN1 (engrailed homeobox 1)
- ANGPTL2 (angiopoietin like 2)
- ANXA4 (annexin A4)
- CIB2 (calcium and integrin binding family member 2)
- AK2 (adenylate kinase 2)
- ECH1 (enoyl-CoA hydratase 1)
- XPNPEP1 (X-prolyl aminopeptidase 1)
- ANKRD10 (ankyrin repeat domain 10)
- PRCP (prolylcarboxypeptidase)
- PWP1 (PWP1 homolog, endonuclein)
- ZNF84 (zinc finger protein 84)
- AURKA (aurora kinase A)
- ZNHIT1 (zinc finger HIT-type containing 1)
- PTGES (prostaglandin E synthase)
- CSTF2T (cleavage stimulation factor subunit 2 tau variant)
- GPR107 (G protein-coupled receptor 107)
- ZNF93 (zinc finger protein 93)
- NUSAP1 (nucleolar and spindle associated protein 1)
- CACNG5 (calcium voltage-gated channel auxiliary subunit gamma 5)
- CCNF (cyclin F)
- ZZEF1 (zinc finger ZZ-type and EF-hand domain containing 1)
- HDAC6 (histone deacetylase 6)
- ABCD3 (ATP binding cassette subfamily D member 3)
- ARHGAP35 (Rho GTPase activating protein 35)
- PYCR1 (pyrroline-5-carboxylate reductase 1)
- XBP1 (X-box binding protein 1)
- ABRAXAS2 (abraxas 2, BRISC complex subunit)
- CA4 (carbonic anhydrase 4)
- REG1CP (regenerating family member 1 gamma, pseudogene)
- NPTN (neuroplastin)
- BAP1 (BRCA1 associated deubiquitinase 1)
- DNAJC9 (DnaJ heat shock protein family (Hsp40) member C9)
- GPR22 (G protein-coupled receptor 22)
- HNRNPA3 (heterogeneous nuclear ribonucleoprotein A3)
- AMDHD2 (amidohydrolase domain containing 2)
- ZPBP (zona pellucida binding protein)
- SYK (spleen associated tyrosine kinase)
- CHD8 (chromodomain helicase DNA binding protein 8)
- GZMA (granzyme A)
- PPIB (peptidylprolyl isomerase B)
- ELAC2 (elaC ribonuclease Z 2)
- CEP104 (centrosomal protein 104)
- NPAS2 (neuronal PAS domain protein 2)
- RAC2 (Rac family small GTPase 2)
- CEP72 (centrosomal protein 72)
- EGF (epidermal growth factor)
- CCNC (cyclin C)
- CCDC59 (coiled-coil domain containing 59)
- CHML (CHM like Rab escort protein)
- DDAH1 (dimethylarginine dimethylaminohydrolase 1)
- HOMER2 (homer scaffold protein 2)
- CKB (creatine kinase B)
- ESR1 (estrogen receptor 1)
- ATP11A (ATPase phospholipid transporting 11A)
- IQCH (IQ motif containing H)
- NPC1 (NPC intracellular cholesterol transporter 1)
- ERBB3 (erb-b2 receptor tyrosine kinase 3)
- BRWD1 (bromodomain and WD repeat domain containing 1)
- FOSL2 (FOS like 2, AP-1 transcription factor subunit)
- FDFT1 (farnesyl-diphosphate farnesyltransferase 1)
- MLNR (motilin receptor)
- ASIC2 (acid sensing ion channel subunit 2)
- PHKB (phosphorylase kinase regulatory subunit beta)
- ABI2 (abl interactor 2)
- CD40 (CD40 molecule)
- ADRA2A (adrenoceptor alpha 2A)
- EGFR (epidermal growth factor receptor)
- UTP14A (UTP14A small subunit processome component)
- JPT2 (Jupiter microtubule associated homolog 2)
- ARHGAP33 (Rho GTPase activating protein 33)
- GCFC2 (GC-rich sequence DNA-binding factor 2)
- GRM5 (glutamate metabotropic receptor 5)
- CPSF6 (cleavage and polyadenylation specific factor 6)
- TPI1 (triosephosphate isomerase 1)
- C1QA (complement C1q A chain)
- CYFIP1 (cytoplasmic FMR1 interacting protein 1)
- GLP2R (glucagon like peptide 2 receptor)
- SH3BP5 (SH3 domain binding protein 5)
- HNF4G (hepatocyte nuclear factor 4 gamma)
- AKR1B1 (aldo-keto reductase family 1 member B)
- PSMA7 (proteasome 20S subunit alpha 7)
- CASP10 (caspase 10)
- ZNF783 (zinc finger protein 783)
- NABP1 (nucleic acid binding protein 1)
- PPP1CA (protein phosphatase 1 catalytic subunit alpha)
- DCTD (dCMP deaminase)
- PLSCR3 (phospholipid scramblase 3)
- HEMK1 (HemK methyltransferase 1, mitochondrial release factors N(5)-glutamine)
- ZNF839 (zinc finger protein 839)
- JUN (Jun proto-oncogene, AP-1 transcription factor subunit)
- KLK8 (kallikrein related peptidase 8)
- CPEB3 (cytoplasmic polyadenylation element binding protein 3)
- ZYX (zyxin)
- RAD50 (RAD50 double strand break repair protein)
- PRAMEF11 (PRAME family member 11)
- KAT6A (lysine acetyltransferase 6A)
- CALD1 (caldesmon 1)
- LINC00588 (long independently transcribed non-coding RNA 588)
- ZNF79 (zinc finger protein 79)
- PIK3R4 (phosphoinositide-3-kinase regulatory subunit 4)
- PPFIBP2 (PPFIB scaffold protein 2)
- PPP2R5D (protein phosphatase 2 regulatory subunit B'delta)
- NNT (nicotinamide nucleotide transhydrogenase)
- MBNL1 (muscleblind like splicing regulator 1)
- DUS1L (dihydrouridine synthase 1 like)
- OLFML2B (olfactomedin like 2B)
- HNRNPAB (heterogeneous nuclear ribonucleoprotein A/B)
- ARHGAP19 (Rho GTPase activating protein 19)
- EPS8L1 (EPS8 signaling adaptor L1)
- ZSCAN12 (zinc finger and SCAN domain containing 12)
- PPID (peptidylprolyl isomerase D)
- ZRSR2 (zinc finger CCCH-type, RNA binding motif and serine/arginine rich 2)
- RBMS1 (RNA binding motif single stranded interacting protein 1)
- FAM168B (family with sequence similarity 168 member B)
- ZSCAN16 (zinc finger and SCAN domain containing 16)
- TCP10L3 (t-complex 10 like 3 (pseudogene))
- ZNHIT6 (zinc finger HIT-type containing 6)
- ODAD2 (outer dynein arm docking complex subunit 2)
- C1orf54 (chromosome 1 open reading frame 54)
- ATP2B1 (ATPase plasma membrane Ca2+ transporting 1)
- MYOZ2 (myozenin 2)
- KIAA0319L (KIAA0319 like)

Down-regulated or lower (108):
- AASDHPPT (aminoadipate-semialdehyde dehydrogenase-phosphopantetheinyl transferase)
- ABCG1 (ATP binding cassette subfamily G member 1)
- ACSL5 (acyl-CoA synthetase long chain family member 5)
- ACTL7A (actin like 7A)
- ADAM5 (ADAM metallopeptidase domain 5 (pseudogene))
- ADAMTS9 (ADAM metallopeptidase with thrombospondin type 1 motif 9)
- ADAR (adenosine deaminase RNA specific)
- ADCK2 (aarF domain containing kinase 2)
- AGGF1 (angiogenic factor with G-patch and FHA domains 1)
- ALDH9A1 (aldehyde dehydrogenase 9 family member A1)
- ALDOA (aldolase, fructose-bisphosphate A)
- ALOX5 (arachidonate 5-lipoxygenase)
- AMIGO2 (adhesion molecule with Ig like domain 2)
- APOBEC1 (apolipoprotein B mRNA editing enzyme catalytic subunit 1)
- APRT (adenine phosphoribosyltransferase)
- ARHGAP15 (Rho GTPase activating protein 15)
- ARNT (aryl hydrocarbon receptor nuclear translocator)
- ASS1 (argininosuccinate synthase 1)
- ATP6V1C1 (ATPase H+ transporting V1 subunit C1)
- ATP9A (ATPase phospholipid transporting 9A)
- AUP1 (AUP1 lipid droplet regulating VLDL assembly factor)
- BBLN (bublin coiled coil protein)
- BHLHE40 (basic helix-loop-helix family member e40)
- BID (BH3 interacting domain death agonist)
- BLTP1 (bridge-like lipid transfer protein family member 1)
- CABIN1 (calcineurin binding protein 1)
- CANT1 (calcium activated nucleotidase 1)
- CASKIN2 (CASK interacting protein 2)
- CCDC144A (coiled-coil domain containing 144A)
- CDH15 (cadherin 15)
- CDK10 (cyclin dependent kinase 10)
- CENPC (centromere protein C)
- CHN2 (chimerin 2)
- CIITA (class II major histocompatibility complex transactivator)
- CLEC1B (C-type lectin domain family 1 member B)
- CLUL1 (clusterin like 1)
- COASY (Coenzyme A synthase)
- COBLL1 (cordon-bleu WH2 repeat protein like 1)
- COIL (coilin)
- COPB2 (coat protein complex I subunit beta 2)
- COPS7B (COP9 signalosome subunit 7B)
- CORO1A (coronin 1A)
- CPA4 (carboxypeptidase A4)
- CRYBB1 (crystallin beta B1)
- DCP1A (decapping mRNA 1A)
- DDX27 (DEAD-box helicase 27)
- DENND3 (DENN domain containing 3)
- EDA2R (ectodysplasin A2 receptor)
- EHD1 (EH domain containing 1)
- EML3 (EMAP like 3)
- ERAL1 (Era like 12S mitochondrial rRNA chaperone 1)
- ETFB (electron transfer flavoprotein subunit beta)
- FAM135A (family with sequence similarity 135 member A)
- FAM163A (family with sequence similarity 163 member A)
- FAM174B (family with sequence similarity 174 member B)
- FAM184A (family with sequence similarity 184 member A)
- FBXL8 (F-box and leucine rich repeat protein 8)
- FERMT2 (FERM domain containing kindlin 2)
- FGF18 (fibroblast growth factor 18)
- FGFR2 (fibroblast growth factor receptor 2)
- FLAD1 (flavin adenine dinucleotide synthetase 1)
- FMO5 (flavin containing dimethylaniline monoxygenase 5)
- GAR1 (GAR1 ribonucleoprotein)
- GART (phosphoribosylglycinamide formyltransferase, phosphoribosylglycinamide synthetase, phosphoribosylaminoimidazole synthetase)
- GAS2L1 (growth arrest specific 2 like 1)
- GFI1B (growth factor independent 1B transcriptional repressor)
- GNB1 (G protein subunit beta 1)
- GNPAT (glyceronephosphate O-acyltransferase)
- HAND2 (heart and neural crest derivatives expressed 2)
- HFE (homeostatic iron regulator)
- HUS1 (HUS1 checkpoint clamp component)
- IDUA (alpha-L-iduronidase)
- IL17RC (interleukin 17 receptor C)
- IL1B (interleukin 1 beta)
- INVS (inversin)
- JADE2 (jade family PHD finger 2)
- KPNB1 (karyopherin subunit beta 1)
- LPGAT1 (lysophosphatidylglycerol acyltransferase 1)
- LST1 (leukocyte specific transcript 1)
- MAP4K4 (mitogen-activated protein kinase kinase kinase kinase 4)
- MEAK7 (MTOR associated protein MEAK7)
- NGRN (neugrin, neurite outgrowth associated)
- NPRL2 (NPR2 like, GATOR1 complex subunit)
- NR2E3 (nuclear receptor subfamily 2 group E member 3)
- NREP (neuronal regeneration related protein)
- PIK3C2B (phosphatidylinositol-4-phosphate 3-kinase catalytic subunit type 2 beta)
- PIK3R4 (phosphoinositide-3-kinase regulatory subunit 4)
- PLS1 (plastin 1)
- PRR5 (proline rich 5)
- PTK2B (protein tyrosine kinase 2 beta)
- QTMAN (queuosine-tRNA mannosyltransferase)
- RGS5 (regulator of G protein signaling 5)
- RNF34 (ring finger protein 34)
- RPL18 (ribosomal protein L18)
- SGCB (sarcoglycan beta)
- SHLD2 (shieldin complex subunit 2)
- SKIC2 (SKI2 subunit of superkiller complex)
- SNHG20 (small nucleolar RNA host gene 20)
- STAT5B (signal transducer and activator of transcription 5B)
- TAT (tyrosine aminotransferase)
- THBS2 (thrombospondin 2)
- TIMELESS (timeless circadian regulator)
- TMCO1 (transmembrane and coiled-coil domains 1)
- TMEM109 (transmembrane protein 109)
- TSPAN3 (tetraspanin 3)
- USP14 (ubiquitin specific peptidase 14)
- WASHC4 (WASH complex subunit 4)
- ZNF586 (zinc finger protein 586)

Gene set: CPC015 A549 24H-proscillaridin a-10.0
